VRK3
Homo sapiens, Harmonizome dataset LINCS L1000 CMAP CRISPR Knockout Consensus Signatures

vaccinia related kinase 3. This gene encodes a member of the vaccinia-related kinase (VRK) family of serine/threonine protein kinases. In both human and mouse, this gene has substitutions at several residues within the ATP binding motifs that in other kinases have been shown to be required for catalysis. In vitro assays indicate the protein lacks phosphorylation activity. The protein, however, likely retains its substrate binding capability. This gene is widely expressed in human tissues and its protein localizes to the nucleus. Alternative splicing results in multiple transcripts encoding different isoforms. [provided by RefSeq, Jul 2008] (NCBI Entrez Gene Database, 51231)

Link: https://ncbi.nlm.nih.gov/gene/51231
Set type: gene perturbation
Association: gene-gene associations by differential expression of gene A following perturbation of gene B
Measurement: gene expression by L1000 assay

Increased expression (250):
CEMIP PLS3 TIMM22 S100A9 PI3 S100A10 CLTB IFIT1 CD55 TMEM14A CNTN1 S100A7 SAT1 INHBB SLC7A11 SYNGR3 DSP ADM KLK10 TAGLN2 IFIT3 TPM4 CA2 ISG15 F2RL1
PHLDA2 CTSH RAI14 BASP1 MARCKSL1 SERPINB1 ETS2 MYOF ANXA1 EVI2A LY96 GBP1 GJA1 CNN2 CYB5A NAMPT ENOPH1 SNHG32 FTH1 CHP1 PERP RIDA EIF5A MME GPRC5A
LOXL2 COL5A1 CTSB FOXD1 H2AC6 ZMAT3 ATF3 GRAMD2B PMAIP1 SHOX2 PSAP DAXX ATP6V1A CD58 ISG20 CST3 MYO1C BIK ANXA3 CEBPB HLA-B GPR137B KLK7 SHTN1 KLK6
MCL1 STC2 MAL IFI30 ACKR3 HNMT SPRR1A CAPG HSPA6 TSPAN8 LRRC17 ETNPPL MNDA ALDH3A2 SMYD2 OSBPL3 GADD45A RALB VAMP5 FPR1 CYP27B1 GCH1 GPR37 PUF60 SLC2A1
CHST15 SMCO4 SCEL CHI3L1 AOC1 OLFML2A POLDIP2 TMPRSS4 ZNF528 AP1S2 OSTF1 OPHN1 TUBB2A ADAP1 PRSS23 ADORA2B EMP2 PHLDA1 ALPL OLFML3 RUNX1 S100A8 KLHL2 SLC35F2 HEXB
DDX11 CLDN10 EMP1 RGCC STEAP1 TPBG FCGRT MAFB FADS3 DUSP14 CXCL10 RTP4 LGALS13 DCPH1 ACOT13 GLUL IER3IP1 YIPF5 IFI27 IFI6 KLF4 NMD3 TPST2 FDX1 CALB1
TTC1 AP1S1 PRKAR2B CYB5R4 TMEM176A MS4A6A CASP7 S100A2 CLIC1 TRIM16 LMBRD1 TCTN2 TNFRSF12A NPM1 CFI NRIP3 H2BC12 CIAO3 IL6ST R3HDM4 MYL12A BLVRB GPX1 SPRR3 FHL2
RCAN1 GAA FGGY RAB9A AREG PLA2G10 FLOT1 DNAJA2 H2BC5 PSMB8 TMEM9B NSA2 SELL TTC9 SLC12A8 MARCKS MVP NDEL1 EFEMP1 ELL2 CCNB1IP1 LRRC15 TM4SF1 CX3CR1 PSMB9
TMEM176B TNS3 SEC14L2 PRDX6 RGS4 IL2RB UBE2L6 PPL APOBEC3G FOXG1 MTCH1 CRNN IRF9 H1-2 REEP5 GSTT2 SPRR2B CHMP1B RAP1B DRC9 SCD5 TSPAN6 UBE2B SCO2 HTRA1
HSPB1 DDAH2 POPDC3 TNIP1 MYL12B KRT6B CXCL8 CRISPLD2 IPCEF1 LAMB3 TRIM22 CTNND1 CDH1 TM2D1 LYRM4 PLSCR1 RGS10 IMPA1 IL7R AZIN1 RHEBP1 EZR BATF3 CASP8 CD86

Decreased expression (250):
GAPDH, NFATC3, CASP10, APOD, COL4A6, FHL1, CHGB, SFRP1, SYNM, PIP, AQP1, MMP7, CHRDL1, MGP, ANO10, PROM1, NFIB, ALDH1A2, CRISP3, MYH11, LTF, BCHE, OLFM4, GOLGA8H, COL4A5,
PRKACB, DES, SLC6A8, CCND2, CREB3L2, PCOLCE2, RARRES1, JCHAIN, PDLIM3, MAGED1, TGFBR3, KLHL21, GOLGA8A, INPP5A, CHKB, AOC3, NES, DNM1L, INAVA, AGR2, A2M, NDNF, DPT, ZBTB20, CD40,
PLN, SCGB2A2, GALNT14, FN1, ACTG2, ASS1, GNAS, PBX1, HMG20B, DEGS1, LGALS1, TNS1, XYLT1, COL4A3, SOBP, ADARB1, SMTN, DLK1, ITGA8, TGM2, FABP4, PRSS21, ACKR1, FEZ1, LOC283683,
CDC42EP3, CKAP4, SCAF4, MAF, PRKCB, MAOA, NCAM1, NBEA, XIC, SYNE2, FRZB, ADGRG6, SCG5, DHRS11, TATDN2, ZDHHC6, CHD9, NELL2, KANK2, SNCA, GNA11, EDNRA, QPCT, DCLK1, CHD4,
PRUNE2, FABP1, HMBOX1, LMOD1, HAUS3, COL6A2, SETD5, TENT5C, TFPI2, MMRN1, NFASC, RNF144A, VPS13A, CROCCP2, SLC6A15, SGCG, CXCL5, FLNA, SCRG1, POLG2, CUX1, DPP8, ADH1B, SCGB1D2, HSD17B12,
KCNQ2, TBX3, LUC7L3, ACTC1, KIF14, DNAJC12, PDZK1IP1, RBM26, SCGB1A1, SNX1, ARL4A, EPB41L3, SLC24A3, XK, MTR, C1orf115, NFAT5, ITM2A, NTRK2, NOVA1, SMARCC2, DKFZP586I1420, DENND1B, CCNB2, SRPX,
STK26, KIF15, TSPAN13, TGFB1I1, C7, PLIN2, CNN1, RASA4, PNMA8A, MAP3K3, PIP5K1B, KCNH2, ZNF638, IGF1, ATRX, LANCL1, FAT2, TMX4, EMILIN1, SMARCA4, AGBL5, PLCB1, PCSK1, CEACAM1, MAP7,
ACAT1, KAT6B, CASQ2, WFDC1, FUBP1, MCAM, PDGFC, KIF20A, GLB1L2, LPP, SLC26A2, FASN, KCND3, VPS54, ANKRD10, TMSB15A, TAL1, RPL23AP32, KLF3-AS1, CACNB2, SLCO3A1, TSPAN7, PRDX2, LDB3, GARS1,
MYCN, VWF, CNOT1, DIXDC1, FAM117A, PTPN13, CSE1L, HYOU1, TCF4, GPX7, USP32P2, RAPSN, BCLAF1, MFAP4, RASL12, GYS1, CUEDC1, CPB1, VEGFD, EFS, DMBT1, MGLL, DHX40, ADAMTS1, KCNMB1,
CTSG, CDK13, CEP350, CRYAB, CEBPA, SH3BGRL, FOXM1, AMMECR1, TLE4, SLC38A10, MLXIP, CENPF, NR2F2, PDE4B, PKD1P1, GNPAT, FYCO1, LAMA5, KLK3, INSM1, DLG5, SEMA6A, FAM120A, PIK3C2B, SEC16A
